TWIST1 OE MOUSE GSE50002 CREEDSID GENE 1075
Mus musculus, Enrichr library TF Perturbations Followed by Expression

Study: GSE50002
Set type: genes differentially expressed after knockdown, knockout, mutation or overexpression of the named gene
Resource: http://www.ncbi.nlm.nih.gov/geo/

Up-regulated or higher (338):
Abcd1, Abhd4, Acot2, Acp6, Adamts9, Adgrf5, Adhfe1, Agtr1a, Akap7, Aldh2, Ap5m1, Apobec1, Apof, Aqp11, Arfgap3, Arhgap18, Arhgap29, Arhgef12, Arl10, Asb7, Asl, Atf3, Atg4c, Atp6ap2, B4galt3,
Bbs4, Bet1, Bhlha15, Bnip3, Bnip3l, Btg2, Calcoco1, Capn5, Card6, Casp12, Castor2, Catsperd, Cavin2, Ccdc18, Ccn1, Ccng2, Ccpg1, Cd109, Cd52, Cdc14b, Cdc40, Cdc42ep5, Cdkn1a, Cfap69, Chd6,
Chrdl2, Ciart, Cldn10, Cldn9, Clip3, Clybl, Cmbl, Cox20, Cpap, Cpne3, Crebrf, Cripto, Crot, Cth, Ctns, Ctso, Ctxn1, Cyp39a1, Dapp1, Dcaf5, Ddit4, Ddr2, Dennd5a, Dgka, Dhrs7,
Dhx40, Dnajc22, Dnal1, Dop1b, Dusp1, Dusp6, Dync2i1, Dync2li1, Dyrk1b, Eda2r, Egr1, Egr2, Lbp, Eid1, Eid3, Eif2ak2, Elmo1, Epn3, Erbb3, Ero1a, Ero1b, Fah, Fam117b, Fam13a, Fam171b,
Fbxl20, Ffar4, Fgb, Fkbpl, Fmo3, Fn3krp, Folh1, Foxn3, Foxo1, Gab1, Gadd45a, Galm, Gbp2, Gbp7, Gch1, Gdpd1, Gdpd3, Ghr, Golph3l, Gpnmb, Gpr75, Gpt2, Gsap, Gstm5, Gzf1,
H1f0, H2bc4, Hibch, Hif3a, Hint3, Hoxb13, Hyls1, Ifi27, Ifi44, Ifit2, Ifit3, Ifitm3, Ift56, Ift74, Ift80, Il1rl1, Inpp1, Itm2b, Jarid2, Jup, Kcne3, Kcnip3, Kdm5b, Kdm7a, Khk,
KIAA1217, Kif3a, Klf15, Klhl24, Kmt2e, Lactb2, Lbh, Lcn2, Lgals3bp, Lgr4, Lipa, Lpin1, Lrig2, Lrrc61, Lysmd3, Maf1, Maff, Map2, Map3k1, Mapre2, Mblac2, Mbtd1, Mex3a, Mfsd6, Mir186,
Mir192, Mir19a, Mme, Mok, Mr1, Myo6, Nadk2, Napb, Napepld, Nbr1, Ndrg2, Nectin2, Nedd9, Nek1, Nqo2, Tec, Nt5e, Nucb2, Oas2, Odf2l, Orai3, Ovgp1, Parp14, Pcmtd2, Pdcd4,
Pde4a, Pdgfra, Pdk1, Pdk2, Pdk3, Pfkp, Phf21a, Pias1, Pias3, Pitpnc1, Pjvk, Pkp2, Pla2g6, Plag1, Plcd1, Plekha5, Plin3, Plod2, Pof1b, Prkaa2, Prkar2b, Prkra, Prokr1, Prom2, Proser3,
Prss8, Prxl2c, Ptgr1, Ptgs1, Ptpn13, Pwwp3b, Qtman, Rab2b, Rab39b, Rab3il1, Rab6b, Rabgap1l, Rasd1, Rb1, Rbl2, Rbm43, Rbpms, Reep6, Rfesd, Rgs11, Rhob, Rigi, Rassf4, Rnd3, Rnf125,
Rnf5, Rora, Rorc, Rps19, Rps6ka2, Rps6ka5, Rsbn1, Rtp4, Samd9l, Sccpdh, Sec14l4, Selenbp1, Serinc5, Sesn3, Sfmbt2, Sft2d2, Sfxn4, Sgcb, Sgtb, Slc17a5, Slc1a4, Slc27a1, Slc6a9, Slc7a7, Smarca2,
Snora19, Snora28, Snora2b, SNORA2C, Snord34, Snord35a, Snord38a, Snord47, Snord53, Snord58b, Snord68, Snord87, Snx1, Sorbs3, Sp100, Sp140, Spdyaos, Spink8, Spty2d1, Sqor, Srr, Stambp, Stom, Tbc1d8b, Tcp11l2,
Tent5d, Tgfb3, Thap2, Tle4, Tlr3, Tlr4, Tmem170b, Tmem67, Tmem71, Tnfaip6, Tnfsf10, Trib1, Trim14, Trim23, Tspan1, Tspyl2, Tubb2b, Tut4, Txndc16, Ulk2, Usp11, Usp18, Usp2, Vat1, Vegfa,
Vegfb, Vwa5a, Xbp1, Xpa, Ypel2, Ypel3, Ypel5, Zbtb8b, Zc3h6, Zcchc24, Zfyve1, Zfyve9, Zmym2

Down-regulated or lower (176):
Abca1, Acta1, Adam22, Adam8, Adgra1, Adgrf4, Aif1l, Aldh1a3, Angptl2, Ank1, Anxa8, Apcdd1, Arf4, Dok1, Asb17, Bcl3, Bop1, Ccdc124, Ccnd1, Ccne1, Cdcp2, Cdsn, Cftr, Chst1, Chst11,
Clcf1, Cldn1, Cltb, Cmtr1, Cnga1, Cnn2, Coq3, Crtap, Ctnnbl1, Cxcl1, Cxcl2, Cxcl5, Cpn1, Cyp1b1, Dhrs7b, Dhrs9, Donson, Dpep1, Ecm1, Edn1, Efnb2, Elfn1, Elmod1, Emp1, Emp3,
Endod1, Exosc2, Fbln2, Fez2, Flnb, Fosb, Fxyd5, Gcnt3, Get1, Ggct, Gja1, Gml, Gnb4, Gpd1, Grwd1, H1f1, Havcr2, Hmgcs1, Hoxc4, Hoxc8, Igsf11, Il33, Irf1, Itga2, Itga5,
Kalrn, Kcnn4, Kifc3, Kirrel1, Klf10, Krr1, Krt13, Krt14, Krt15, Krt17, Krt19, Krt23, Krt6a, Lamb3, Lfng, Lgr6, Lhpp, Loxl3, Ltv1, Mageb4, Map2k3, Mcc, Mgp, Mindy3, Mir23a,
Mir27a, Mrpl36, Mrps26, Msln, Msmo1, Mustn1, Myo1c, Ndufaf4, Nfkbia, Nfkbid, Nfkbiz, Ngf, Nipal1, Npnt, Npy, Nubp1, Nubp2, Olfml3, Otud6b, P4ha3, Padi1, Padi2, Padi3, Pfkfb2, Pim1,
Plac8, Pls3, Postn, Ppbp, Ptgs2, Rasa3, Rcc1, Rflnb, Cck, Rnaseh2a, Rrp12, S100a16, Sardh, Sbsn, Scgb1a1, Sdc1, Sdc3, Sell, Serpine1, Serping1, Sh2b2, Slc20a1, Slc25a10, Slc35e1, Slurp1,
Smad7, Smarcd3, Snora31, Snora33, Sparc, Spns2, Stat1, Steap4, Sulf2, Syt13, Tcf19, Tgm2, Timp1, Tmem171, Tmem40, Tmsb4x, Tnfaip3, Tnnt2, Tom1, Trim44, Trip13, Trmt61a, Tspan4, Ube3d, Vdr,
Wdr4
